Organism: Homo sapiens
Source: Harmonizome dataset Tahoe Therapeutics Tahoe 100M Perturbation Atlas
Set type: drug perturbation
Association: gene-drug perturbation associations by differential expression of gene following drug perturbation
Measurement: gene expression by RNA-seq

Increased expression (100):
CD44, DCBLD2, PLOD2, TRIO, HMGA2, NAV2, EEF2, VEGFA, SIPA1L1, MT2A, HIVEP2, PTPRM, ITGA3, GBE1, HSPA8, PABPC1, HSP90AB1, LHFPL2, SQSTM1, PPFIBP1, AKAP12, BACE2, ITGA2, RPS12, GFPT2,
PLEC, LRMDA, CAPRIN2, CRIM1, RPS8, ATP2B1, WWOX, ZSWIM6, RPL12, CDCP1, SMAD3, RND3, ITPR3, HSP90AA1, RPS2, MT1E, PODXL, SLC2A3, MLPH, SFPQ, EEF1A1, TGFB1, FTH1, B2M, FOSB,
ANKRD28, SLIT2, IMMP2L, ABTB2, RACK1, ABL2, CD55, SLC4A7, FHIT, WWTR1, PHLDA1, EMP1, NFATC2, MCTP1, GPC5, SPSB1, NALF1, GLRX, FNIP1, RPL3, MAGI2, GPC6, IL11, KPNA4, TNS1,
RPS6, RPS3, RPL23, APP, TIMP1, SVIL, RPL5, NRP1, PCBP2, EEF1G, JAG1, SYNE2, RPS17, SFTPA2, MAP4K4, SPOCK1, SPTAN1, AKAP9, IDS, RPL37, HMGA1, CTSB, ZNF638, LRBA, PPP1R15A

Decreased expression (100):
- FN1 (fibronectin 1)
- SERPINE1 (serpin family E member 1)
- VIM (vimentin)
- TMSB10 (thymosin beta 10)
- HSPA5 (heat shock protein family A (Hsp70) member 5)
- SIPA1L3 (signal induced proliferation associated 1 like 3)
- PTMA (prothymosin alpha)
- COL5A1 (collagen type V alpha 1 chain)
- GAPDH (glyceraldehyde-3-phosphate dehydrogenase)
- IGF2 (insulin like growth factor 2)
- CALM1 (calmodulin 1)
- CDH13 (cadherin 13)
- TENM2 (teneurin transmembrane protein 2)
- HSP90B1 (heat shock protein 90 beta family member 1)
- PGK1 (phosphoglycerate kinase 1)
- RRBP1 (ribosome binding protein 1)
- LOX (lysyl oxidase)
- COL1A1 (collagen type I alpha 1 chain)
- SPARC (secreted protein acidic and cysteine rich)
- APBB2 (amyloid beta precursor protein binding family B member 2)
- ASPH (aspartate beta-hydroxylase)
- FMN1 (formin 1)
- CCND1 (cyclin D1)
- CANX (calnexin)
- BCAT1 (branched chain amino acid transaminase 1)
- IGFBP3 (insulin like growth factor binding protein 3)
- CALU (calumenin)
- LAMB3 (laminin subunit beta 3)
- ZMYND8 (zinc finger MYND-type containing 8)
- P4HA2 (prolyl 4-hydroxylase subunit alpha 2)
- TGFBI (transforming growth factor beta induced)
- GLIS3 (GLIS family zinc finger 3)
- P4HA1 (prolyl 4-hydroxylase subunit alpha 1)
- NGLY1 (N-glycanase 1)
- ADARB1 (adenosine deaminase RNA specific B1)
- UACA (uveal autoantigen with coiled-coil domains and ankyrin repeats)
- MAML3 (mastermind like transcriptional coactivator 3)
- MYL12A (myosin light chain 12A)
- CAVIN1 (caveolae associated protein 1)
- NUCKS1 (nuclear casein kinase and cyclin dependent kinase substrate 1)
- LIMCH1 (LIM and calponin homology domains 1)
- P4HB (prolyl 4-hydroxylase subunit beta)
- ARPC2 (actin related protein 2/3 complex subunit 2)
- ELL2 (elongation factor for RNA polymerase II 2)
- ERRFI1 (ERBB receptor feedback inhibitor 1)
- PDE10A (phosphodiesterase 10A)
- ANXA2 (annexin A2)
- FLNB (filamin B)
- RAI14 (retinoic acid induced 14)
- TNNC1 (troponin C1, slow skeletal and cardiac type)
- ZFAND3 (zinc finger AN1-type containing 3)
- RTN4 (reticulon 4)
- COL6A1 (collagen type VI alpha 1 chain)
- AHNAK (AHNAK nucleoprotein)
- ADAMTS6 (ADAM metallopeptidase with thrombospondin type 1 motif 6)
- IGFBP4 (insulin like growth factor binding protein 4)
- GNAS (GNAS complex locus)
- NF1 (neurofibromin 1)
- SCD (stearoyl-CoA desaturase)
- SETD5 (SET domain containing 5)
- CLMP (CXADR like cell adhesion molecule)
- FAM13A (family with sequence similarity 13 member A)
- TAS2R14 (taste 2 receptor member 14)
- ANKRD12 (ankyrin repeat domain 12)
- BTG1 (BTG anti-proliferation factor 1)
- WSB1 (WD repeat and SOCS box containing 1)
- HDLBP (high density lipoprotein binding protein)
- TMEM263 (transmembrane protein 263)
- DIAPH2 (diaphanous related formin 2)
- KLF7 (KLF transcription factor 7)
- MYO10 (myosin X)
- PDIA3 (protein disulfide isomerase family A member 3)
- MAP4 (microtubule associated protein 4)
- SBF2 (SET binding factor 2)
- COL6A3 (collagen type VI alpha 3 chain)
- APOLD1 (apolipoprotein L domain containing 1)
- RBMS3 (RNA binding motif single stranded interacting protein 3)
- ANTXR2 (ANTXR cell adhesion molecule 2)
- KPNB1 (karyopherin subunit beta 1)
- TPM4 (tropomyosin 4)
- KDM3A (lysine demethylase 3A)
- DST (dystonin)
- LMAN1 (lectin, mannose binding 1)
- BRIP1 (BRCA1 interacting DNA helicase 1)
- SPAG9 (sperm associated antigen 9)
- GLG1 (golgi glycoprotein 1)
- FSTL1 (follistatin like 1)
- ITGB1 (integrin subunit beta 1)
- TEAD1 (TEA domain transcription factor 1)
- LCORL (ligand dependent nuclear receptor corepressor like)
- COL6A2 (collagen type VI alpha 2 chain)
- AP3B1 (adaptor related protein complex 3 subunit beta 1)
- SEC24D (SEC24 homolog D, COPII component)
- UBE2E2 (ubiquitin conjugating enzyme E2 E2)
- BIRC6 (baculoviral IAP repeat containing 6)
- ABLIM3 (actin binding LIM protein family member 3)
- TOP2A (DNA topoisomerase II alpha)
- CALD1 (caldesmon 1)
- PCBP3 (poly(rC) binding protein 3)
- SLC5A3 (solute carrier family 5 member 3)

Gene list: 4EGI-1_HOP62
4EGI-1 perturbation in HOP62 cell line (Tahoe Therapeutics)
